Organism: Rattus norvegicus
Source: Enrichr library TG GATES 2020
Set type: genes differentially expressed in rat or human cells and tissues after a compound
Resource: https://toxico.nibiohn.go.jp/english/

Genes (27):
- Angptl4 (angiopoietin-like 4)
- Bkgd (beta-keto-L-gulonate decarboxylase)
- C2h4orf46 (similar to human chromosome 4 open reading frame 46)
- Cry1 (cryptochrome circadian regulator 1)
- Cyp3a18 (cytochrome P450, family 3, subfamily a, polypeptide 18)
- Cyp3a23-3a1 (cytochrome P450, family 3, subfamily a, polypeptide 23-polypeptide 1)
- Dhx36 (DEAH-box helicase 36)
- Hsd17b2 (hydroxysteroid (17-beta) dehydrogenase 2)
- Kiaa1671 (KIAA1671 homolog)
- Lss (lanosterol synthase)
- Mal2 (mal, T-cell differentiation protein 2)
- Mcrip2 (MAPK regulated co-repressor interacting protein 2)
- Meox2 (mesenchyme homeobox 2)
- Myo1e (myosin IE)
- Nr1d1 (nuclear receptor subfamily 1, group D, member 1)
- Nr1d2 (nuclear receptor subfamily 1, group D, member 2)
- Patl1 (PAT1 homolog 1, processing body mRNA decay factor)
- Pdp2 (pyruvate dehydrogenase phosphatase catalytic subunit 2)
- Pfkfb1 (6-phosphofructo-2-kinase/fructose-2,6-biphosphatase 1)
- Poteml2 (POTE ankyrin domain family member M like 2)
- Prim1 (DNA primase subunit 1)
- Pts (6-pyruvoyl-tetrahydropterin synthase)
- Sdr42e1 (short chain dehydrogenase/reductase family 42E, member 1)
- Sesn2 (sestrin 2)
- Sppl2a (signal peptide peptidase-like 2A)
- Vwa8 (von Willebrand factor A domain containing 8)
- Zfat (zinc finger and AT hook domain containing)

Gene list: 14d PML
